Gene list: Docetaxel (Trihydrate)_HOP62
Species: Homo sapiens
Database: Harmonizome dataset Tahoe Therapeutics Tahoe 100M Perturbation Atlas
Description: Docetaxel (Trihydrate) perturbation in HOP62 cell line (Tahoe Therapeutics)
Set type: drug perturbation
Association: gene-drug perturbation associations by differential expression of gene following drug perturbation
Measurement: gene expression by RNA-seq

Increased expression (100):
GAPDH, PTMA, VIM, RPS6, HSP90AB1, HSP90AA1, ADM, TMSB10, RPL12, NPM1, RPLP2, HSP90B1, FTL, RPS19, RPL23, RPS12, RPL37A, SPARC, RPL19, FAM13A, RPS8, TOP2A, RPS3, RPL11, RPS27A,
EIF1, RPL32, TPT1, RPS16, TIMP1, RPS17, RPL31, CALM2, RPL9, DDIT4, G0S2, RPL8, RPS13, RPL5, TUBA1B, RPL36A, CALR, RPS27, YBX1, RPS23, RPS14, MKI67, SRRM2, RPLP0, RPL26,
CENPF, RPL21, RPL37, RACK1, GOLGA4, RPLP1, RPL38, HILPDA, NUCKS1, RPL7A, RPL36, RPL28, CKAP2, RPL35, ASTN2, RPS10, UQCRB, TPI1, LUC7L3, RPL34, RPL30, RPS25, SET, RPL10A, HNRNPH1,
PNISR, P4HA1, EEF2, RPS29, FAM162A, TUBB4B, RPS4X, DNAJC5, RPL15, RAB13, S100A9, IER3, RPL3, EIF3A, PRRC2C, RPS2, EEF1D, SFTPA2, NAMPT, RPS15, RPL35A, TUBB, RPS11, ARRDC3, FOSL1

Decreased expression (100):
- FN1 (fibronectin 1)
- HMGA2 (high mobility group AT-hook 2)
- COL5A1 (collagen type V alpha 1 chain)
- TRIO (trio Rho guanine nucleotide exchange factor)
- EXT1 (exostosin glycosyltransferase 1)
- SIPA1L3 (signal induced proliferation associated 1 like 3)
- CDH13 (cadherin 13)
- KCNMA1 (potassium calcium-activated channel subfamily M alpha 1)
- NAV1 (neuron navigator 1)
- ASPH (aspartate beta-hydroxylase)
- DCBLD2 (discoidin, CUB and LCCL domain containing 2)
- CD44 (CD44 molecule (IN blood group))
- SERPINE1 (serpin family E member 1)
- RFX8 (regulatory factor X8)
- AHNAK (AHNAK nucleoprotein)
- MYO10 (myosin X)
- ITGA3 (integrin subunit alpha 3)
- ERRFI1 (ERBB receptor feedback inhibitor 1)
- GLIS3 (GLIS family zinc finger 3)
- COL6A3 (collagen type VI alpha 3 chain)
- VCL (vinculin)
- UACA (uveal autoantigen with coiled-coil domains and ankyrin repeats)
- FNDC3B (fibronectin type III domain containing 3B)
- AGAP1 (ArfGAP with GTPase domain, ankyrin repeat and PH domain 1)
- COL6A1 (collagen type VI alpha 1 chain)
- TENM2 (teneurin transmembrane protein 2)
- RAI14 (retinoic acid induced 14)
- COL6A2 (collagen type VI alpha 2 chain)
- SEPTIN9 (septin 9)
- PLOD2 (procollagen-lysine,2-oxoglutarate 5-dioxygenase 2)
- DST (dystonin)
- EGR1 (early growth response 1)
- LOXL2 (lysyl oxidase like 2)
- GNB1 (G protein subunit beta 1)
- JARID2 (jumonji and AT-rich interaction domain containing 2)
- CLMP (CXADR like cell adhesion molecule)
- TAS2R14 (taste 2 receptor member 14)
- LOX (lysyl oxidase)
- NALF1 (NALCN channel auxiliary factor 1)
- ANXA2 (annexin A2)
- CCND1 (cyclin D1)
- ABL2 (ABL proto-oncogene 2, non-receptor tyrosine kinase)
- ACTN4 (actinin alpha 4)
- GBE1 (1,4-alpha-glucan branching enzyme 1)
- CLIC4 (CLIC family member 4)
- PITPNC1 (phosphatidylinositol transfer protein cytoplasmic 1)
- COL7A1 (collagen type VII alpha 1 chain)
- ANKRD28 (ankyrin repeat domain 28)
- EFNA5 (ephrin A5)
- RASSF8 (Ras association domain family member 8)
- AKT3 (AKT serine/threonine kinase 3)
- PRKCA (protein kinase C alpha)
- ACTG1 (actin gamma 1)
- PTPN14 (protein tyrosine phosphatase non-receptor type 14)
- UBE2E2 (ubiquitin conjugating enzyme E2 E2)
- IQGAP1 (IQ motif containing GTPase activating protein 1)
- EGFR (epidermal growth factor receptor)
- BICD1 (BICD cargo adaptor 1)
- CRIM1 (cysteine rich transmembrane BMP regulator 1)
- LPP (LIM domain containing preferred translocation partner in lipoma)
- IGF2BP2 (insulin like growth factor 2 mRNA binding protein 2)
- TANC2 (tetratricopeptide repeat, ankyrin repeat and coiled-coil containing 2)
- IGF1R (insulin like growth factor 1 receptor)
- HSPA5 (heat shock protein family A (Hsp70) member 5)
- SMYD3 (SET and MYND domain containing 3)
- PPFIBP1 (PPFIB scaffold protein 1)
- ATXN1 (ataxin 1)
- WNK1 (WNK lysine deficient protein kinase 1)
- SMAD3 (SMAD family member 3)
- SMURF2 (SMAD specific E3 ubiquitin protein ligase 2)
- P4HA2 (prolyl 4-hydroxylase subunit alpha 2)
- USP34 (ubiquitin specific peptidase 34)
- LAMB3 (laminin subunit beta 3)
- ZBTB20 (zinc finger and BTB domain containing 20)
- DIAPH2 (diaphanous related formin 2)
- ARHGAP22 (Rho GTPase activating protein 22)
- PDLIM5 (PDZ and LIM domain 5)
- PCBP3 (poly(rC) binding protein 3)
- DTNA (dystrobrevin alpha)
- SEC24D (SEC24 homolog D, COPII component)
- RRBP1 (ribosome binding protein 1)
- PRELID2 (PRELI domain containing 2)
- FMN1 (formin 1)
- FBXO11 (F-box protein 11)
- TEAD1 (TEA domain transcription factor 1)
- IL1RAPL1 (interleukin 1 receptor accessory protein like 1)
- SUPT3H (SPT3 homolog, SAGA and STAGA complex component)
- LDHA (lactate dehydrogenase A)
- AFF3 (ALF transcription elongation factor 3)
- LAMC1 (laminin subunit gamma 1)
- SEC31A (SEC31 homolog A, COPII component)
- MAP4K4 (mitogen-activated protein kinase kinase kinase kinase 4)
- FRMD4A (FERM domain containing 4A)
- SIPA1L1 (signal induced proliferation associated 1 like 1)
- CAPN2 (calpain 2)
- NUMB (NUMB endocytic adaptor protein)
- LRRFIP1 (LRR binding FLII interacting protein 1)
- BCAT1 (branched chain amino acid transaminase 1)
- RTN4 (reticulon 4)
- BRIP1 (BRCA1 interacting DNA helicase 1)
